Set: LJP006 HME1 24H-AT-7519-0.37
Species: Homo sapiens
Database: Enrichr library LINCS L1000 Chem Pert
Set type: genes differentially expressed after treatment with a drug or compound
Resource: https://clue.io/

Up-regulated or higher (158):
A2M, ABCB1, ACKR3, AKAP8, AOC1, AQP1, ARPP19, ATF3, BEX1, BIRC2, BIRC3, C8orf33, CA1, CALD1, CALML4, CCL20, CCND2, CD1E, CD52, CD9, CELF2, CERS6, CHERP, CLCA4, CLU,
CRABP1, CRABP2, CRYAB, CSTA, CTSS, CTSZ, CXADR, CXCL14, CXCL8, CYLD, DACH1, DDX3Y, DEFA4, DNASE1L3, DSC2, ELF1, EPB41L3, ETS1, EZR, FABP1, FASTKD5, FCGBP, FOXJ3, FRS2, FUCA1,
GADD45A, GADD45B, GATAD2A, GCLC, GLIPR1, GLS, GLUL, GMFB, GNA13, GOLT1B, GPNMB, GPR183, GPX3, GRN, GSDMB, GTF2B, GTPBP4, HDAC9, HIVEP1, HMOX1, HSPB8, IFNGR1, IFRD1, IKZF5, IL1RN,
IL7R, IRF6, IRF8, JAG1, KBTBD11, KLF10, KRT13, LGALS2, LTB, MAFB, MLF1, MMP10, MS4A12, MT1F, MT1M, MXI1, NDRG1, NOLC1, NRIP1, NTRK2, NUP58, OLFM1, OLFM4, OSER1, PCP4,
PDK4, PELI2, PEX11A, PHACTR1, PLEKHB2, PLEKHF2, PMAIP1, PRKAR2B, PRR7, PSAP, PTGDS, PTGER4, PTPRD, RAB11FIP1, RAE1, RALA, RBM15, RBM48, REG1A, REPIN1, RIOK3, RIT1, RLF, RNF11, RNF138,
RNMT, RPIA, RPS5, S100A8, S100A9, SCG2, SCG5, SELENBP1, SELENOP, SERPINB2, SERTAD2, SFN, SIRPA, SMIM7, SNHG32, SNN, SPON1, SST, ST14, STMN2, SYBU, TDG, TGFB2, TICAM1, TMEM176B,
TSPAN7, TUFT1, YTHDF1, YTHDF2, YWHAZ, ZBTB10, ZG16, ZNF394

Down-regulated or lower (109):
- PNKP (polynucleotide kinase 3'-phosphatase)
- NEBL (nebulette)
- LUM (lumican)
- FBN1 (fibrillin 1)
- CYB5R2 (cytochrome b5 reductase 2)
- AZGP1 (alpha-2-glycoprotein 1, zinc-binding)
- RNASEH2A (ribonuclease H2 subunit A)
- TGM2 (transglutaminase 2)
- UBA1 (ubiquitin like modifier activating enzyme 1)
- H1-10 (H1.10 linker histone)
- PPA2 (inorganic pyrophosphatase 2)
- LPAR1 (lysophosphatidic acid receptor 1)
- DKK1 (dickkopf Wnt signaling pathway inhibitor 1)
- FZD7 (frizzled class receptor 7)
- KIF20A (kinesin family member 20A)
- PYCARD (PYD and CARD domain containing)
- NMI (N-myc and STAT interactor)
- NRP1 (neuropilin 1)
- OLFML2B (olfactomedin like 2B)
- TUBB (tubulin beta class I)
- CHST2 (carbohydrate sulfotransferase 2)
- SMARCA1 (SNF2 related chromatin remodeling ATPase 1)
- GALE (UDP-galactose-4-epimerase)
- TNS3 (tensin 3)
- HPF1 (histone PARylation factor 1)
- KDELR3 (KDEL endoplasmic reticulum protein retention receptor 3)
- PSMB8 (proteasome 20S subunit beta 8)
- AGTR1 (angiotensin II receptor type 1)
- MAGED2 (MAGE family member D2)
- TM4SF1 (transmembrane 4 L six family member 1)
- PSMG1 (proteasome assembly chaperone 1)
- CAVIN3 (caveolae associated protein 3)
- TMSB15A (thymosin beta 15A)
- SLC38A2 (solute carrier family 38 member 2)
- POLA1 (DNA polymerase alpha 1, catalytic subunit)
- POLD4 (DNA polymerase delta 4, accessory subunit)
- MANSC1 (MANSC domain containing 1)
- RBPMS (RNA binding protein, mRNA processing factor)
- MRPL12 (mitochondrial ribosomal protein L12)
- WNT5A (Wnt family member 5A)
- CALR (calreticulin)
- NT5E (5'-nucleotidase ecto)
- AURKB (aurora kinase B)
- ITGB4 (integrin subunit beta 4)
- GAS1 (growth arrest specific 1)
- TOX3 (TOX high mobility group box family member 3)
- NNMT (nicotinamide N-methyltransferase)
- FKBP11 (FKBP prolyl isomerase 11)
- TIMM8B (translocase of inner mitochondrial membrane 8 homolog B)
- COL3A1 (collagen type III alpha 1 chain)
- DUSP6 (dual specificity phosphatase 6)
- COL5A2 (collagen type V alpha 2 chain)
- PPP3CB (protein phosphatase 3 catalytic subunit beta)
- PLSCR1 (phospholipid scramblase 1)
- WDR13 (WD repeat domain 13)
- ETV1 (ETS variant transcription factor 1)
- TAX1BP3 (Tax1 binding protein 3)
- CADPS2 (calcium dependent secretion activator 2)
- PTGES (prostaglandin E synthase)
- MRPS16 (mitochondrial ribosomal protein S16)
- COL1A2 (collagen type I alpha 2 chain)
- NIBAN1 (niban apoptosis regulator 1)
- INSIG1 (insulin induced gene 1)
- PHLDA1 (pleckstrin homology like domain family A member 1)
- ASF1B (anti-silencing function 1B histone chaperone)
- TIMM17B (translocase of inner mitochondrial membrane 17B)
- RAC2 (Rac family small GTPase 2)
- UXT (ubiquitously expressed prefoldin like chaperone)
- RPN2 (ribophorin II)
- POP4 (POP4 ribonuclease P/MRP subunit)
- BRCA1 (BRCA1 DNA repair associated)
- AGR2 (anterior gradient 2, protein disulphide isomerase family member)
- DPYSL2 (dihydropyrimidinase like 2)
- SMC4 (structural maintenance of chromosomes 4)
- C2CD5 (C2 calcium dependent domain containing 5)
- HPGD (15-hydroxyprostaglandin dehydrogenase)
- IFI35 (interferon induced protein 35)
- MDFIC (MyoD family inhibitor domain containing)
- SLC25A11 (solute carrier family 25 member 11)
- TBL1X (transducin beta like 1 X-linked)
- WDR45 (WD repeat domain 45)
- PCM1 (pericentriolar material 1)
- AMIGO2 (adhesion molecule with Ig like domain 2)
- ARHGEF12 (Rho guanine nucleotide exchange factor 12)
- CA12 (carbonic anhydrase 12)
- ADAM10 (ADAM metallopeptidase domain 10)
- COMMD4 (COMM domain containing 4)
- TPM1 (tropomyosin 1)
- DNAJC12 (DnaJ heat shock protein family (Hsp40) member C12)
- PDXK (pyridoxal kinase)
- TIMP3 (TIMP metallopeptidase inhibitor 3)
- TNFAIP6 (TNF alpha induced protein 6)
- SFRP1 (secreted frizzled related protein 1)
- EDNRA (endothelin receptor type A)
- MUC5B (mucin 5B, oligomeric mucus/gel-forming)
- ID1 (inhibitor of DNA binding 1)
- TESC (tescalcin)
- OSBPL8 (oxysterol binding protein like 8)
- CLIC4 (CLIC family member 4)
- JADE2 (jade family PHD finger 2)
- ANP32E (acidic nuclear phosphoprotein 32 family member E)
- SULF1 (sulfatase 1)
- POSTN (periostin)
- WIPI1 (WD repeat domain, phosphoinositide interacting 1)
- IGFBP4 (insulin like growth factor binding protein 4)
- DCN (decorin)
- ORMDL2 (ORMDL sphingolipid biosynthesis regulator 2)
- MSRB1 (methionine sulfoxide reductase B1)
- FOCAD (focadhesin)
